Gene list: ARPC4
Organism: Homo sapiens
Source: Harmonizome dataset CM4AI KOLF21J CRISPRi Gene Perturbation Atlas
Set type: gene perturbation
Association: gene-gene perturbation associations by differential expression of gene A following perturbation of gene B
Measurement: gene expression by RNA-seq
actin related protein 2/3 complex, subunit 4, 20kDa. This gene encodes one of seven subunits of the human Arp2/3 protein complex. This complex controls actin polymerization in cells and has been conserved throughout eukaryotic evolution. This gene encodes the p20 subunit, which is necessary for actin nucleation and high-affinity binding to F-actin. Alternative splicing results in multiple transcript variants. Naturally occurring read-through transcription exists between this gene and the downstream tubulin tyrosine ligase-like family, member 3 (TTLL3), which results in the production of a fusion protein. [provided by RefSeq, Nov 2010] (NCBI Entrez Gene Database, 10093)

Increased expression (265):
PRR19, RGPD6, GRM2, IL16, CMPK2, B9D2, CRTAC1, NHLH1, GSG1, GFRA3, PLCXD3, GIP, HES3, ABCA13, KIAA0825, BTNL8, GJA9, CNR2, CFAP100, LMX1B, ADAM11, TRIM17, ABI3, IDUA, AMIGO1,
CD7, MYL5, TTPA, NMBR, HSD17B2, UGT8, HORMAD2, GPR52, TM4SF1, RIMBP2, SLC26A4, SSTR1, ZDHHC7, SERPINA10, WNT3A, PRICKLE4, ATG9B, DNASE1L2, LRRC63, GNL1, UBE2U, IQCK, KIF20A, USP50, HCST,
MS4A15, PSCA, RLN1, MX1, SYCE3, NPIPA7, CRYGB, CRYGN, ATOH7, SUSD2, ARHGEF11, PDZD9, SH2D6, AFAP1, UCP1, CSTL1, PAX5, SYCP3, PLCH1, HSD3B7, FNDC7, ZNF233, REN, AVP, LOC124906010,
SPATA31C2, CSGALNACT1, TMPRSS5, ACSL3, TMEM40, RAB36, CFC1, GCSAM, TBX10, HTR3A, POU2F3, DUSP8, PLN, ACP3, ACP7, LY6L, H2AC1, TAFA3, NTMT2, GPRASP3, VEGFD, ATP23, CCDC9B, CSP2, H1-6,
PIGN, MYO18B, PXDC1, ELAVL3, GRXCR1, FAM3B, P2RY8, NRN1, AKAP3, TVP23C, SIX1, ABCC9, PDE6C, SLC5A2, FEZ2, RALGPS2, TUBA3D, NPIPB7, FAM131C, SAMD11, PGA5, MTMR11, CCR3, PRR4, ESR1,
ZNF575, CYP3A4, TMEM238, VTA1, ZFAND4, P2RX7, CD52, CLEC4D, PSKH2, C2CD4A, PCDHGA7, APBB1IP, HCK, LYL1, ISLR, IL18, NPFFR1, OLFML1, CLEC7A, APOF, TFAP2A, KCNK7, CH25H, BTNL2, CXCR6,
S100Z, KLHL41, SLC32A1, CER1, KLK7, CFAP47, CFAP126, GPC4, PHYH, CLUL1, INSL6, ESPNL, AOC2, FBXO15, TTC24, TEX29, CCNI2, PLCD4, HLA-DQA1, CHIT1, HLA-DOB, ITGB7, COL9A2, LSMEM1, RBM24,
ANKRD53, DMRT1, DAPL1, PHOX2A, SERPIND1, ADRA1B, NWD2, F13A1, DEFB134, OVCH2, FGF9, TRPM8, BIN2, ART4, SYTL4, ACADM, C16orf54, CYP3A43, ZFR, GPD1, PSTPIP1, TMPRSS12, ZNF396, SLC22A7, FADS6,
MYO1E, KANK3, MYO1A, KIF4B, PGBD4, AGBL1, ZMYND10, HSF5, LPAR5, ETV2, POU3F4, MYO1G, CSNK2A3, ETV1, DENND2A, ZNF564, ROCK1, FAM234A, PLPPR3, ZIC5, THNSL2, ING5, MYSM1, DOHH, UBR3,
RHOQ, IGSF11, CFAP36, TBC1D5, USF1, CA2, EPOR, SLC38A9, CCNI, CERS2, ADAMTS3, AFAP1L2, CD99L2, CRABP2, SPARCL1, HELQ, EIF3B, STIL, PHLDA1, PRLR, FARSA, SYT2, PCSK6, PRXL2A, KCNMB3,
TEPSIN, GPC6, PDHA1, PASK, SFN, DAPK3, PIH1D1, SGCB, GAPVD1, DTX3L, TRERF1, VAT1, ZSCAN32, SLC35D2, S100A10

Decreased expression (163):
TICAM2, TGIF1, RCN3, DUSP4, FBXO24, RPL5, SYNJ1, ARPC4, GPC3, COBL, CENPV, DNAH7, CALN1, CPNE3, ADM2, SYBU, WDFY2, TCEAL4, FBXL13, EPAS1, RPL34, PNRC1, INTS8, SSH3, SLC39A14,
MTURN, SET, ZNF34, CFAP57, PPP2R5C, IL6R, FERMT1, FXYD7, MRPL46, NLK, SERPINB9, LRATD1, UNC80, MUC12, DTD1, RPS6, RPL24, CASZ1, LYSMD1, PTPRU, ALAS1, TRAP1, RPA1, RPS14, CLIC4,
RGS19, TOMM40, GHITM, LRRN1, KIRREL1, TADA3, RSL24D1, JARID2, UPK3BL1, CTNNAL1, NCBP1, CAP1, VMA22, SS18L1, PSENEN, PSKH1, PRUNE2, SPDYA, SEMA4A, NKAP, ADPRM, RHOBTB3, CAMKMT, HMBS, KIF13A,
PANK3, SATL1, ZNF222, KLRB1, PGLYRP1, CFAP418, CMKLR2, ARHGEF33, SLC9A2, CCDC92, C1orf167, STXBP5, CCDC196, GLYCTK, BBS5, BCL2L15, BEST2, KY, RIPK4, CLDN15, IFT70B, ZC3H12A, SLC2A9, MYZAP, VSTM4,
UCMA, RPS7, ACTL6B, KCND3, PKIB, SCARF1, RARS2, CFAP53, COL8A2, ZNF296, NPB, GCNT7, GSTM3, CCDC60, C11orf52, TICAM1, SNAP25, CC2D2B, H2BC10, RSPH1, ACRBP, ADAMTS18, PCGF1, RDH16, KCNE5,
GPI, GLRA1, NRROS, IFIH1, STAR, DENND3, ADAMTS7, AZIN2, ADAMTS4, TP53TG5, LRRC8E, MIER2, PIP5K1A, GJC1, SPTBN4, C3orf38, MRPL22, ALDH18A1, PLEKHA3, PODXL, UNC79, VCAN, TRIM11, NT5DC3, MT1H,
EWSR1, BBS7, SAMTOR, CTU2, RILPL2, ICA1, RIC8A, EEF1B2, ADK, PARVB, RHOF, RCC1L, TMEM25
